GSE130715 1 V 3 BUDESONIDE HUMAN
Homo sapiens, Enrichr library RummaGEO DrugPerturbations 2025

Study: GSE130715
Set type: genes differentially expressed after treatment with a drug or compound
Resource: https://rummageo.com/

Up-regulated or higher (22):
- CDK5RAP2 (CDK5 regulatory subunit associated protein 2)
- GOLGA4 (golgin A4)
- MXI1 (MAX interactor 1, dimerization protein)
- CTNNB1 (catenin beta 1)
- SOS2 (SOS Ras/Rho guanine nucleotide exchange factor 2)
- DPYSL3 (dihydropyrimidinase like 3)
- FGD4 (FYVE, RhoGEF and PH domain containing 4)
- EZH1 (enhancer of zeste 1 polycomb repressive complex 2 subunit)
- CDC23 (cell division cycle 23)
- TCF23 (transcription factor 23)
- RHOA (ras homolog family member A)
- WBP4 (WW domain binding protein 4)
- HIPK3 (homeodomain interacting protein kinase 3)
- PXDN (peroxidasin)
- ANXA2 (annexin A2)
- WDFY1 (WD repeat and FYVE domain containing 1)
- STPG1 (sperm tail PG-rich repeat containing 1)
- AGO4 (argonaute RISC component 4)
- ANXA1 (annexin A1)
- CAVIN1 (caveolae associated protein 1)
- KLHL24 (kelch like family member 24)
- FCHO2 (FCH and mu domain containing endocytic adaptor 2)

Down-regulated or lower (32):
- ABITRAM (actin binding transcription modulator)
- ALDH18A1 (aldehyde dehydrogenase 18 family member A1)
- BABAM1 (BRISC and BRCA1 A complex member 1)
- DCAF12 (DDB1 and CUL4 associated factor 12)
- DCAF7 (DDB1 and CUL4 associated factor 7)
- DNAJC18 (DnaJ heat shock protein family (Hsp40) member C18)
- FAM222B (family with sequence similarity 222 member B)
- GIMAP1 (GTPase, IMAP family member 1)
- GNAS (GNAS complex locus)
- GNPTAB (N-acetylglucosamine-1-phosphate transferase subunits alpha and beta)
- GPR173 (G protein-coupled receptor 173)
- HEXIM1 (HEXIM P-TEFb complex subunit 1)
- HIF1AN (hypoxia inducible factor 1 subunit alpha inhibitor)
- IL4I1 (interleukin 4 induced 1)
- MAGEH1 (MAGE family member H1)
- MAP1LC3B (microtubule associated protein 1 light chain 3 beta)
- MAP2K4 (mitogen-activated protein kinase kinase 4)
- MIURF (mitochondrial elongation factor 1 upstream open reading frame)
- MSI2 (musashi RNA binding protein 2)
- MYPOP (Myb related transcription factor, partner of profilin)
- NDRG4 (NDRG family member 4)
- NGRN (neugrin, neurite outgrowth associated)
- PFKFB4 (6-phosphofructo-2-kinase/fructose-2,6-biphosphatase 4)
- SH3GLB1 (SH3 domain containing GRB2 like, endophilin B1)
- SLC25A22 (solute carrier family 25 member 22)
- SLC35B1 (solute carrier family 35 member B1)
- SLC46A1 (solute carrier family 46 member 1)
- SYT12 (synaptotagmin 12)
- TMEM9 (transmembrane protein 9)
- TRO (trophinin)
- YKT6 (YKT6 vesicular SNARE protein)
- ZNF532 (zinc finger protein 532)
